Organism: Homo sapiens
Source: Enrichr library L1000 Kinase and GPCR Perturbations
Set type: genes differentially expressed after knockdown, knockout, mutation or overexpression of the named gene
Resource: https://clue.io/

Up-regulated or higher (300):
ABCC5, ACKR5, ADAM18, ADAMTS12, ADCY9, AGER, AGRP, AOC4P, AP5Z1, ARSF, ATG5, ATP1B1, ATXN7, BMP2K, BMP7, BRD1, BRD7P3, BRME1, BTN2A2, BTRC, C1QB, C22orf31, CAMTA2, CARS1, CASP10,
CASZ1, CBLB, CCDC40, CCL22, CCNG2, CD36, CDR1, CDX4, CEACAM3, CFAP74, CHD9, CHEK2, CHRNA6, CNPY3, CPN1, CSF2RB, CTNS, CUZD1, CXCL6, CXCR4, CYRIB, CYSLTR1, DAPP1, DCAF13, DCAF4,
DDA1, DDIT4, DDR1-DT, DEF8, DHDDS, DKFZP434C153, DLC1, DLG1, DLX2, DNAH2, DNAJC6, DOCK6, DRICH1, DYRK3, ECHDC2, EDN3, EFNA4, EGR1, EIF4E2, EPB41L4A, EPHA7, EPS15L1, ERC1, F11, F2RL2,
FBXL18, FBXO46, FEM1C, FEZF2, FLJ11710, FLJ20712, FLJ21369, FOXL1, FUT9, GADD45A, GAS8-AS1, GCNT4, GDF11, GDNF, GFRA1, GJA5, GNAZ, GNL3LP1, GP6, GP9, GPR50, GRM5, H4C8, HAUS2, HCN4,
HES1, HES2, HEXA-AS1, HPS1, ID2B, IDUA, IFNA10, IFNA6, IGKV1D-8, IL12B, IL15RA, IL17A, IL18RAP, IL23A, IL33R, INO80D, ITGB3, KCNA1, KCNK7, KCNQ3, KCNV1, KDM6B, KIF26B, KIF3B, KIR2DL4,
KIR2DS4, KLHL28, KLHL35, KRT33B, LATS1, LDB1, LINC00588, LINC01587, LOC100131298, LOC100131532, LOC100131825, LOC100272216, LOC647070, LOC92249, LPAR4, LY6G6E, MAGEB4, MAGEL2, MAML3, MAP1A, MAP3K11, MAP3K3, MAU2, MBTD1, MEAK7,
MGRN1, MINK1, MKRN3, MMADHC, MMRN2, MSR1, MST1, MTSS2, MYH8, MYL9, MYO1C, N4BP1, N4BP2L2-IT2, NDOR1, NET1, NEU2, NEUROG3, NF1, NGLY1, NOX3, NPHP1, OR2B6, OR2F1, OR2J2, OR6A2,
OR7E19P, PACC1, PCDH11X, PCDHB1, PCDHGA10, PCDHGA8, PCGF1, PDCD6, PDYN, PGP, PHAF1, PHF20L1, PKM, PKP1, PLK2, PNRC1, PPARD, PPBPP2, PPP4R2, PRDM10, PRDM9, PRKAA1, PROZ, PRSS8, PSAP,
PSG11, PTMS, RAB6B, RAP1GAP, RARS2, REPS1, REST, RFX1, RFX3, RGS1, RIOK3, RPL13, RPL35A, RPS6KA6, RRN3, RSL24D1, RSU1, RXFP3, RYR2, S100A5, SACK1E, SAMSN1, SCIN, SCN11A, SCN7A,
SEC14L5, SEC24D, SERPINA3, SERPINA7, SHPK, SIAH1, SIGLEC7, SIX2, SLC24A2, SLC25A30, SLC38A7, SLC39A9, SLC66A3, SMAD5-AS1, SMNDC1, SNRK, SNX13, SP100, SPACA1, SPATA1, SPP1, SPRED2, SQSTM1, STAG3L1, SYTL2,
TAOK1, TAS2R7, TBC1D2B, TDRKH, TEC, TEDAR, THAP9, THPO, TMEM8B, TNFSF12, TNPO2, TOR1B, TPT1P8, TRBC1, TRIM13, TRIM46, TRMT1, TTTY15, TUFT1, TULP1, TYROBP, ULBP1, USP27X, UTY, VPREB3,
VWA7, WNT6, WSCD2, YTHDC1, ZER1, ZFAND3, ZFY, ZIM2, ZNF12, ZNF160, ZNF254, ZNF335, ZNF446, ZNF471, ZNF529, ZNF586, ZNF614, ZNF639, ZNF749, ZNF768, ZNF771, ZNF778, ZNF780B, ZNF79, ZNF821

Down-regulated or lower (300):
AARS1, ABCB9, ABCF2, ABCF3, ACTL6B, ADAMTS7, ADCK2, ADCY10, AGMAT, AGO2, AHDC1, ANAPC13, ANKRD26, ANP32CP, ARHGAP24, ARHGAP5, ASIC2, ATP5IF1, ATP9B, B3GAT1, BAIAP2L2, BLZF1, BMP15, BMP8B, BORA,
BUB1, C14orf93, CACNA1G, CACNG2, CASR, CBY1, CCHCR1, CCNF, CCT7, CD58, CDC42EP4, CDCA3, CDK1, CEP162, CEP192, CER1, CETN3, CFAP69, CFL1, CHD4, CLEC1B, CLN3, CLN6, CMA1, COG2,
COPS7A, CPSF6, CRH, CRYGC, CSK, CSNK1E, CSTF1, CSTF2T, CT62, CTNND2, CYP2A7P1, CYP2D6, CYP2U1, DBF4, DCAF8, DDO, DGUOK, DHX29, DLGAP2, DMC1, DNAJC22, DTNB, DTWD1, DUS2, DUS4L,
DYNC2I1, DZIP3, EBNA1BP2, EDAR, EEF1A1, EEF2KMT, EIF2B3, ELAC1, EML3, ERAP1, EXOSC2, FAM13C, FAM182B, FAM86C1P, FANCG, FCHO1, FH, FKTN, FTSJ3, FZR1, GCN1, GJA8, GLP1R, GPATCH2, GPC5,
GRIK5, GRIN2B, GRK6, GTF3C3, HDAC6, HIRIP3, HMG20B, HMGB1, HTRA2, HUWE1, INF2, KARS1, KCNH1, KCNH6, KIAA0408, KIF18A, KIF20B, KIF23, KIF2C, KIR3DX1, KLF8, LARP7, LDAH, LGALS2, LHX5,
LOC100506571, LOC399904, LOC51145, LUC7L3, LUZP4, MAGEC2, MAK16, MCM9, METTL5, MGAT4C, MIEF1, MKS1, MNAT1, MRPL40, MRPS16, MRPS18C, MRPS2, MSH3, MSH6, MUC8, MYO19, NAA11, NECTIN1, NEUROG1, NIN,
NKX6-1, NOP16, NOP56, NPY2R, NPY4R, NR2C1, NR2E3, NR6A1, NRDE2, NRF1, NRG2, NRIP2, NSMCE4A, NT5C, NT5M, NXT1, OPA3, OR2H2, OR2W1, OR52A1, OSBPL11, PAOX, PBOV1, PCBD1, PCBP1,
PCDHA10, PDS5B, PGRMC1, PIGO, PLEKHA2, POLR2I, POLR3B, POU2F2, POU3F1, POU3F2, POU6F1, PPFIA1, PPIA, PPP2R5A, PPY, PRR3, PSME3IP1, PTBP1, PTENP1, PTPN9, PTPRN, PUS1, RANBP3, RBBP6, RFC2,
RHBDD3, RHEB, RIOX1, RIPK2, ROBO4, ROR1, RPL13A, RPL18, RPL23A, RPL39, RPL39L, RPL6, RPL7A, RPL9, RPLP0, RPP14, RPS10, RPS12, RPS15, RPS16, RPS18, RPS23, RPS24, RPS3A, RPS6,
RRP1B, RTCB, RUNX1T1, RXYLT1, SAXO6, SDHB, SERINC5, SETD3, SF3A1, SFRP1, SFSWAP, SGCB, SH3BP2, SH3YL1, SIRPB1, SIRT5, SIRT7, SLC13A2, SLC18A3, SLC20A2, SLC22A4, SLC29A1, SLC35B1, SLC5A2, SMARCC2,
SMC1A, SMG7-AS1, SNAP25, SNHG20, SNRPA1, SNTB2, SPAG7, SPOUT1, SPTAN1, SPTLC1, SRD5A2, SRRT, STUM, STX2, SURF2, TAS2R4, TCL6, TCP10L, TDRD3, TEDC2, TEX13A, TEX13B, TFCP2, TGM1, TIA1,
TIMELESS, TMEM168, TMEM80, TMEM97, TOPBP1, TPI1, TRAIP, TRPV1, TSC1, TSN, TTC4, TUBA1B, TUBA1C, TYRP1, UBAC1, UBR7, UCP3, URB2, UTP18, UTP20, WASHC5, ZFYVE16, ZFYVE21, ZMYM6, ZW10

Gene set: CSNK1E knockdown 96h PC3
